Organism: Homo sapiens
Source: Enrichr library LINCS L1000 Chem Pert
Set type: genes differentially expressed after treatment with a drug or compound
Resource: https://clue.io/

Up-regulated or higher (89):
ACVR1, ADIRF, AKR7A2, ALDH2, BEX1, BEX4, CCDC92, CD24, CD59, CDH1, CHMP6, CIRBP, COX7A1, CTSB, CYP1B1, CYP4B1, DSP, DUSP10, EID1, EYA1, FHL1, FKBP1B, FUCA1, FZD7, GALC,
GPNMB, GPX1, GPX2, GPX3, GREM1, GSN, GSPT2, H1-2, H2AC6, H2BC12, H2BC12L, H2BC21, H2BC5, H2BC6, H2BC7, H2BC9, H3C10, HLA-DQA1, HSPA1A, IFI6, ITGAV, JUP, LGMN, LMO3, LXN,
MAP1LC3B, MGP, MTSS1, MXRA7, MYO6, NDNF, NPTX2, NQO1, PDZD2, PIN1, PLIN2, PNMA8A, POLD4, PRAF2, PTPRC, RABGAP1L, ROBO1, SC5D, SCAND1, SERPINB1, SERPINB9, SH3BGRL, SH3TC1, SHC1, SQSTM1,
STUB1, STXBP1, SULF1, TIMP3, TPP1, TSPAN13, TSPYL5, TUBA1A, TUBB2B, TXNRD1, UCHL1, UCP2, VDAC1, XIST

Down-regulated or lower (72):
SERPINB2, IGHM, URI1, FKBP11, PRSS21, PLAC8, LMNB1, EZH2, MYC, SRSF6, PPP1R14B, PYCR1, AHSG, ACSL5, FOSL1, TYMS, TOP2A, LOX, EIF1AY, BID, VCAN, KLK11, CXCL1, MGLL, CCL2,
DDX3Y, MAPK13, DNAJC12, TPM4, TNC, TPBG, KLF4, POLE2, CXCL2, PSPH, HMGB2, COQ8A, COL6A2, CLC, NOP56, LTF, KDM5D, STAR, GPM6A, APOA2, APOBEC3B, IPO5, AQP3, EIF4A1, BAZ1A,
SUV39H1, RPS4Y1, CASP7, NMI, PCLAF, PDGFRA, BIRC5, JADE2, DKK1, SLC39A14, DLK1, CA1, RHOBTB3, RGS2, AGPAT5, CEACAM1, PLAUR, PSME2, HOXB7, EMX2, MAP3K5, COL1A2

Gene set: LJP008 HCC515 24H-I-BET151-0.37
